# Diphenhydramine-100 mg/kg in Water-Rat-Heart-3d

Organism: Rattus norvegicus
Source: Enrichr library DrugMatrix
Set type: genes differentially expressed in rat or human cells and tissues after a compound
Resource: https://ntp.niehs.nih.gov/drugmatrix/

Up-regulated or higher (321):
Akt2, Rpsa, Dsp, Sdcbp, Kank1, Cfl1, Egr1, Mlycd, Trak1, Gtf2h5, Sulf2, Dnaja2, Ltap1, Chchd3, Rps17, Cic, Ei24, Arl8b, RGD1561117, Mdh2, Ldhal1, Tpm1, Kdelr1, Use1, Clta,
Col14a1, Csrp1, Anxa1, Ybx3, Poglut3, Cpt1b, LOC100910973, Pon2, Fth1, Copz2, Golga7, Slc30a9, Cav1, Fasn, Park7, Mpc1, Pnrc1, Btbd1, Mxd4, Psmd2, Cxxc5, Tpt1, Sln, Ankrd10, Atp5mf,
Qki, Pde4b, Snrpel1, Tnni3, Dusp11, Msln, Loxl1, Bag1, Ptpn11, Cs, Pck1, Hspa8, Sparc, Cdc50a, Tagln, Dyrk2, Ndufb5, Vegfb, Ndufs2, Fhl1, Gja1, Ctsh, Cnn1, Clu, Tspan3,
Itgb1, Gclm, Pnpla2, Calm2, Cnot10, Spats2l, Dnajc8, Nfib, Pmp22, Vwf, Cox8b, Atp1b1, Ndufs6, Scn1b, Raly, Myadm, Sdf4, Rps8, Dynll1, Col4a1, Ece1, Npy, Ucp1, Cav3, Ran,
Zfp36, Ckm, Gpx3, Pccb, Psmb4, Zfand6, Nomo1, Rpl35a, Polr2f, Ak3, Lamb2, Depp1, Col4a5, Igfbp5, Hadh, Pfdn2, Wsb2, Uqcrh, Gask1b, Pacc1, Myh9, Ccng1, Acta2, Per1, Sytl2,
Klc1, Gsta2, Zmynd8, Atf3, LOC690109, Pcolce, Tmcc2, Tceal8, Stx4, Decr1, Vim, Junb, Sorbs1, Chpt1, Nrep, Popdc2, Pabir1, Itgbl1, Rps7-ps20, Plac8, Mgp, Cltc, Cryab, Ccdc141, Ptcd3,
Rps5, Stard7, Reck, Vegfa, Ndufb10, Ldaf1, Sik1, Actn2, Hdac5, Dennd5a, Rreb1, Dstn, Ldb3, Khdc4, Mfn2, Prph, Ybx1, Zfp638, Tfam, Tm9sf2, Adamts1, Maged2, Exosc4, Eln, Fgl2,
Nudt4, Sod1, Tmed9, Plaat3, Pcbp1, Atp5mc3, Prkar1a, Ptgr1, Stn1, Sparcl1, Vdac3, Selenop, Copa, Lgals1, Lrrc4b, Rack1, HIAT1, Lamtor2, Penk, Ccnt2, Txlnb, Rps3a, Kcna2, Selenof, Adprhl1,
Pitrm1, Fbln5, Rnaset2, Mtss1, Nfe2l1, Abi3bp, Anxa5, Rps20, Pdlim1, Spop, Napg, Hspe1, Dcxr, Ugp2, Ube2j2, Rps10, Rbbp7, Enc1, LOC685548, Rpl12, Rhoa, Fblim1, Wls, Mrpl27, Ndufa5,
Mrps15, Arl2bp, Dgat2, Btbd10, Dkk3, Csrp3, Rnase4, Klf4, Ccn2, Ankrd13c, Fos, Cept1, Lum, Tpm2, Cdc42ep3, Mtus1, Txnip, Dram2, Rnf10, Retsat, Rbis, Actr10, Nlgn2, Stard10, Cd63,
Ccn3, Emc10, Ltbp4, Rab5if, Perp, Phlda1, Timm10, Ndfip1, Psma4, Apoe, Txn1, Ywhah, Glod5, Afg3l2, Hnrnpk, Pdk2, Btg2, Cidea, Eif3h, Fam111a, Dcn, Pdlim3, Fam162a, Arf4, Kpna3,
Rps19, Ccdc80, Lamp1, Postn, Nptn, Rnasek, Scn7a, Abra, Rpl23, Hibadh, Vdac2, Atp6v1f, Rps6, Myh11, Prkra, G0s2, Flna, Tram1, Sf3b3, Trim35, Ifrd1, Bcap31, Txndc12, Pacsin2, Fgf9,
Lhfpl6, Tppp3, Epha4, Nme2, Atp5f1a, Luc7l2, Irf2bpl, Tmed2, Rgs2, Son, Prdx1, Ndufb7, Fabp4, Pdcd6, Rbm39, Ndufv2, Rpl32, Kdelr2, Tspan12, Prdx2, Oaf

Down-regulated or lower (279):
Abhd18, Abtb2, Acaa2, Acad8, Acadl, Acadm, Acadvl, Acat1, Acsl1, Adam15, Adamtsl4, Adora3, Adra1b, Agl, Ahdc1, Akr1a1, Alpk3, Ap2m1, Apoo, Arhgap21, Arid2, Asic3, Atp5f1c, Atp5f1d, Atp5mc1,
Atp5mc2, Atp5pb, Atp5po, Atp6v1c1, Baat, Baiap2, Banf1, Bckdk, Bhlhe41, Bpnt1, Bsg, C1qbp, Casq1, Cavin1, Cavin3, Ccnd2, Cd36, Cd74, Cdc42, Cep85, Chst10, Ciapin1, Cib1, Cisd1, Clcc1,
Clic2, Clpp, Clpx, Coa5, Cog2, Copb2, Cops9, Coq7, Cox14, Cox6a2, Cox7b, Cpd, Crat, Csde1, Cyp4b1, Ddc, Ddit4l, Ddx6, Derl1, Dhrs11, Dlc1, Dmac1, Dnajc15, Dpp4, Dus1l,
Dync1li2, Echs1, Efnb3, Egln1, Eif2s1, Eif5, Eva1b, Faap24, Fbxw5, Fech, Fh, Fhl2, Foxa3, Gadd45a, Gatad2b, Gemin2, Gfm1, Gmfg, Golga4, Gpc1, Grk2, Hadhb, Hbs1l, Hhatl, Higd2a,
Hk1, Hltf, Hmga2, Hnrnpa1, Hprt1, Hspb6, Ibsp, Idh3g, Immt, Inhbe, Iqsec2, Irx4, Isg20l1, Itga7, Itgb1bp2, Ivd, Kansl2, Kgd4, Khk, Klf9, Kmt2b, Lage3, Lamtor1, Laptm4b, Ldha,
Lman1, Lmod2, Lynx1, Macrod1, Mag, Map2k1, Marchf6, Mbd3, Mcee, Mcrip2, Micos10, Mims1, Mlip, Mob1a, Mrfap1, Mrpl15, Mrpl17, Mrpl28, Mrpl32, Mrpl42, Mrps18b, Mrps23, Mrps24, Mrps35, Mrps5,
Mrps7, Mrps9, Mtch2, Mybpc3, Myl3, Mypn, Naxe, Ndufa10l1, Ndufaf8, Ndufb11, Ndufb8, Ndufs7, Nexn, Nnt, Nptxr, Obscn, Ola1, Pcca, Pcmtd2, Pcsk7, Pdk1, Pdp1, Pecr, Pgap6, Pgk1,
Phldb1, Pitpnb, Pkig, Pklr, Pkp2, Plcg1, Plec, Plekhg5, Plpp3, Pmvk, Podxl, Pola2, Pole4, Polr2c, Ppa1, Ppp1r14c, Ppp1r18, Ppp2ca, Prpf6, Prps1, Prpsap2, Psma1, Psmb3, Psmb7, Psmc4,
Psmd11, Psmd13, Psmd4, Psme1, Ptp4a3, Pts, Puf60, R3hcc1, Ramp2, Rangrf, Rasa1, Rasl10b, Rbm10, Rbpms2, Rexo2, Rhot1, Rnf114, Rpl10, Rps11, Rps15, Rras2, RT1-Da, Rtl8a, S100a1, Samm50,
Sar1b, Sdhb, Serpinh1, Sert1, Sesn1, Sf3b2, Sh3bgr, Shank3, Slc16a1, Slc25a4, Slc38a2, Slc6a8, Slco2b1, Smad5, Snw1, Snx5, Spink8, Sptbn1, Stk10, Sts, Suclg1, Dst, Tacr1, Tcea3, Tcp1,
Tfrc, Tgoln2, Timm17a, Timm21, Tle5, Tmem126a, Tmem38a, Tmem50b, Tnfrsf12a, Tns1, Trak2, Trim63, Trim72, Trnt1, Tsc2, Ttc1, Ttc13, Tubb4b, Ube2b, Ube2f, Uqcrc2, Uso1, Usp2, Usp28, Vps51,
Xirp1, Ywhag, Zeb1, Zfp36l1
